Organism: Homo sapiens
Source: Harmonizome dataset Tahoe Therapeutics Tahoe 100M Perturbation Atlas
Set type: drug perturbation
Association: gene-drug perturbation associations by differential expression of gene following drug perturbation
Measurement: gene expression by RNA-seq

Increased expression (100):
- CXCL8 (C-X-C motif chemokine ligand 8)
- NFKBIA (NFKB inhibitor alpha)
- PPP1R15A (protein phosphatase 1 regulatory subunit 15A)
- CXCL2 (C-X-C motif chemokine ligand 2)
- CXCL3 (C-X-C motif chemokine ligand 3)
- AKAP12 (A-kinase anchoring protein 12)
- BIRC3 (baculoviral IAP repeat containing 3)
- TNFAIP3 (TNF alpha induced protein 3)
- SQSTM1 (sequestosome 1)
- IL6 (interleukin 6)
- EGR1 (early growth response 1)
- SOD2 (superoxide dismutase 2)
- CXCL1 (C-X-C motif chemokine ligand 1)
- IFIT2 (interferon induced protein with tetratricopeptide repeats 2)
- NFAT5 (nuclear factor of activated T cells 5)
- PHLDA1 (pleckstrin homology like domain family A member 1)
- H1-0 (H1.0 linker histone)
- JUN (Jun proto-oncogene, AP-1 transcription factor subunit)
- KLF10 (KLF transcription factor 10)
- UBC (ubiquitin C)
- KLF6 (KLF transcription factor 6)
- SDC4 (syndecan 4)
- H3-3B (H3.3 histone B)
- MCL1 (MCL1 apoptosis regulator, BCL2 family member)
- CCL2 (C-C motif chemokine ligand 2)
- CCL20 (C-C motif chemokine ligand 20)
- ZFP36 (ZFP36 zinc finger CCCH-type)
- ETS1 (ETS proto-oncogene 1, transcription factor)
- HNRNPU (heterogeneous nuclear ribonucleoprotein U)
- GADD45A (growth arrest and DNA damage inducible alpha)
- NPM1 (nucleophosmin 1)
- AHR (aryl hydrocarbon receptor)
- SIRT1 (sirtuin 1)
- IRF1 (interferon regulatory factor 1)
- GADD45B (growth arrest and DNA damage inducible beta)
- FOSL1 (FOS like 1, AP-1 transcription factor subunit)
- NEDD4L (NEDD4 like E3 ubiquitin protein ligase)
- RSRC2 (arginine and serine rich coiled-coil 2)
- NOCT (nocturnin)
- TSC22D2 (TSC22 domain family member 2)
- HIVEP2 (HIVEP zinc finger 2)
- EIF4G2 (eukaryotic translation initiation factor 4 gamma 2)
- GULP1 (GULP PTB domain containing engulfment adaptor 1)
- MYH9 (myosin heavy chain 9)
- FOS (Fos proto-oncogene, AP-1 transcription factor subunit)
- NFKBIZ (NFKB inhibitor zeta)
- ZBTB10 (zinc finger and BTB domain containing 10)
- IFIT3 (interferon induced protein with tetratricopeptide repeats 3)
- HIF1A (hypoxia inducible factor 1 subunit alpha)
- DENND4A (DENN domain containing 4A)
- MAFF (MAF bZIP transcription factor F)
- RASAL2 (RAS protein activator like 2)
- PLK2 (polo like kinase 2)
- CCNL1 (cyclin L1)
- SETX (senataxin)
- SNAPC1 (small nuclear RNA activating complex polypeptide 1)
- EIF5 (eukaryotic translation initiation factor 5)
- EEF2 (eukaryotic translation elongation factor 2)
- BRD2 (bromodomain containing 2)
- HSP90AB1 (heat shock protein 90 alpha family class B member 1)
- ZFAND3 (zinc finger AN1-type containing 3)
- WTAP (WT1 associated protein)
- TFPI2 (tissue factor pathway inhibitor 2)
- PER1 (period circadian regulator 1)
- H1-2 (H1.2 linker histone, cluster member)
- NFKB2 (nuclear factor kappa B subunit 2)
- PRRC2A (proline rich coiled-coil 2A)
- CCL5 (C-C motif chemokine ligand 5)
- BMPR1B (bone morphogenetic protein receptor type 1B)
- WAC (WW domain containing adaptor with coiled-coil)
- PRRC2C (proline rich coiled-coil 2C)
- IER2 (immediate early response 2)
- RFFL (ring finger and FYVE like domain containing E3 ubiquitin protein ligase)
- CD83 (CD83 molecule)
- LIF (LIF interleukin 6 family cytokine)
- HMGCS1 (3-hydroxy-3-methylglutaryl-CoA synthase 1)
- H1-10 (H1.10 linker histone)
- HNRNPC (heterogeneous nuclear ribonucleoprotein C)
- IST1 (IST1 factor associated with ESCRT-III)
- HLA-A (major histocompatibility complex, class I, A)
- TES (testin LIM domain protein)
- ZC3HAV1 (zinc finger CCCH-type containing, antiviral 1)
- EEF1A1 (eukaryotic translation elongation factor 1 alpha 1)
- AFF4 (ALF transcription elongation factor 4)
- JAK1 (Janus kinase 1)
- LMNA (lamin A/C)
- B2M (beta-2-microglobulin)
- ANKRD1 (ankyrin repeat domain 1)
- TIPARP (TCDD inducible poly(ADP-ribose) polymerase)
- NFKB1 (nuclear factor kappa B subunit 1)
- TPX2 (TPX2 microtubule nucleation factor)
- HNRNPH3 (heterogeneous nuclear ribonucleoprotein H3)
- DSCAM (DS cell adhesion molecule)
- IFIH1 (interferon induced with helicase C domain 1)
- NR3C1 (nuclear receptor subfamily 3 group C member 1)
- PHLDA2 (pleckstrin homology like domain family A member 2)
- HMOX1 (heme oxygenase 1)
- SFPQ (splicing factor proline and glutamine rich)
- SON (SON DNA and RNA binding protein)
- RYBP (RING1 and YY1 binding protein)

Decreased expression (100):
MT2A, GAPDH, ROBO2, HSP90AA1, TMSB10, ERO1A, PDE4D, GRAMD1B, FTL, HSPA5, TM4SF1, PM20D1, VIM, PITPNC1, THSD4, PABPC1, HSP90B1, ASPH, DOCK4, CMIP, UBASH3B, PTMA, RPL19, SLC38A2, TBC1D8,
STC1, RERE, GPRC5A, RPLP1, LANCL1, WWOX, RPS21, TPD52, RPS8, SIPA1L1, SLC2A3, BICC1, DOCK5, GLG1, CSGALNACT1, RAD51B, EFNA5, COG5, FMNL2, MTHFD1L, ELL2, RPLP0, RPL35A, GLIS3, RPL23,
PTPRM, BNIP3L, CALU, RPS19, P4HB, ERRFI1, GBE1, RPS6, MAML3, TPT1, VPS13B, ACTG1, CRIM1, TTC28, FNDC3B, EDIL3, RPL36, CFDP1, PDIA3, AGAP1, RPS25, PDE8A, LPP, SPIDR, ANKRD11,
OSMR, FGB, ITGA2, COXFA4L3, IMMP2L, IGFBP3, RPS29, FLNB, NEGR1, SAMD4A, EXT1, RICTOR, MAP3K5, NEBL, GFPT1, ERBIN, STAT3, BIRC6, TBC1D5, PYGL, UTRN, SHANK2, PDIA6, AK1, RPL37A

Gene set: Harringtonine_NCI-H2030
Harringtonine perturbation in NCI-H2030 cell line (Tahoe Therapeutics)
